Gene set: Altretamine_SNU-423
Species: Homo sapiens
Database: Harmonizome dataset Tahoe Therapeutics Tahoe 100M Perturbation Atlas
Description: Altretamine perturbation in SNU-423 cell line (Tahoe Therapeutics)
Set type: drug perturbation
Association: gene-drug perturbation associations by differential expression of gene following drug perturbation
Measurement: gene expression by RNA-seq

Increased expression (100):
- DCBLD2 (discoidin, CUB and LCCL domain containing 2)
- SOD2 (superoxide dismutase 2)
- TRIO (trio Rho guanine nucleotide exchange factor)
- MYH9 (myosin heavy chain 9)
- NAV2 (neuron navigator 2)
- FN1 (fibronectin 1)
- IGFN1 (immunoglobulin like and fibronectin type III domain containing 1)
- FNDC3B (fibronectin type III domain containing 3B)
- NAMPT (nicotinamide phosphoribosyltransferase)
- ITGB1 (integrin subunit beta 1)
- SMAD3 (SMAD family member 3)
- VEGFA (vascular endothelial growth factor A)
- ZMIZ1 (zinc finger MIZ-type containing 1)
- HIF1A (hypoxia inducible factor 1 subunit alpha)
- ELL2 (elongation factor for RNA polymerase II 2)
- STAT1 (signal transducer and activator of transcription 1)
- COL6A3 (collagen type VI alpha 3 chain)
- OGA (O-GlcNAcase)
- PDE10A (phosphodiesterase 10A)
- ARRDC3 (arrestin domain containing 3)
- SPTBN1 (spectrin beta, non-erythrocytic 1)
- CTNNB1 (catenin beta 1)
- TNIP1 (TNFAIP3 interacting protein 1)
- CCNL1 (cyclin L1)
- USP9X (ubiquitin specific peptidase 9 X-linked)
- MSN (moesin)
- MYOF (myoferlin)
- TENT5A (terminal nucleotidyltransferase 5A)
- ICAM1 (intercellular adhesion molecule 1)
- HNRNPA2B1 (heterogeneous nuclear ribonucleoprotein A2/B1)
- RB1CC1 (RB1 inducible coiled-coil 1)
- AFDN (afadin, adherens junction formation factor)
- UBA6 (ubiquitin like modifier activating enzyme 6)
- FLNA (filamin A)
- VMP1 (vacuole membrane protein 1)
- HIVEP2 (HIVEP zinc finger 2)
- MKI67 (marker of proliferation Ki-67)
- APP (amyloid beta precursor protein)
- MX1 (MX dynamin like GTPase 1)
- IGF2R (insulin like growth factor 2 receptor)
- EEF2 (eukaryotic translation elongation factor 2)
- PHLDB2 (pleckstrin homology like domain family B member 2)
- RUNX1 (RUNX family transcription factor 1)
- GALNT2 (polypeptide N-acetylgalactosaminyltransferase 2)
- ANXA5 (annexin A5)
- FAM20C (FAM20C golgi associated secretory pathway kinase)
- HSP90AB1 (heat shock protein 90 alpha family class B member 1)
- MLPH (melanophilin)
- ATP13A3 (ATPase 13A3)
- FHIP1A (FHF complex subunit HOOK interacting protein 1A)
- SBF2 (SET binding factor 2)
- ZNF292 (zinc finger protein 292)
- HUWE1 (HECT, UBA and WWE domain containing E3 ubiquitin protein ligase 1)
- WTAP (WT1 associated protein)
- CEP250 (centrosomal protein 250)
- SPAG9 (sperm associated antigen 9)
- THBS2 (thrombospondin 2)
- BCLAF1 (BCL2 associated transcription factor 1)
- PABPC1 (poly(A) binding protein cytoplasmic 1)
- B4GALT5 (beta-1,4-galactosyltransferase 5)
- DENND5A (DENN domain containing 5A)
- CORO1C (coronin 1C)
- B2M (beta-2-microglobulin)
- SYNCRIP (synaptotagmin binding cytoplasmic RNA interacting protein)
- XPO1 (exportin 1)
- FTH1 (ferritin heavy chain 1)
- TPM3 (tropomyosin 3)
- NEDD4L (NEDD4 like E3 ubiquitin protein ligase)
- RUNX2 (RUNX family transcription factor 2)
- PSD3 (pleckstrin and Sec7 domain containing 3)
- ANKRD36 (ankyrin repeat domain 36)
- NR3C1 (nuclear receptor subfamily 3 group C member 1)
- FHIT (fragile histidine triad diadenosine triphosphatase)
- SYNJ2 (synaptojanin 2)
- HMGN2 (high mobility group nucleosomal binding domain 2)
- SPSB1 (splA/ryanodine receptor domain and SOCS box containing 1)
- THBS1 (thrombospondin 1)
- HNRNPA1 (heterogeneous nuclear ribonucleoprotein A1)
- ESYT2 (extended synaptotagmin 2)
- XRN1 (5'-3' exoribonuclease 1)
- KIF4A (kinesin family member 4A)
- ARID2 (AT-rich interaction domain 2)
- RTN4 (reticulon 4)
- FMN1 (formin 1)
- ANXA2 (annexin A2)
- PTBP3 (polypyrimidine tract binding protein 3)
- NCKAP1 (NCK associated protein 1)
- JMJD1C (jumonji domain containing 1C)
- BIRC2 (baculoviral IAP repeat containing 2)
- CKAP5 (cytoskeleton associated protein 5)
- PRKCSH (PRKCSH beta subunit of glucosidase II)
- PLPP3 (phospholipid phosphatase 3)
- EEF1A1 (eukaryotic translation elongation factor 1 alpha 1)
- CUL4B (cullin 4B)
- TBC1D5 (TBC1 domain family member 5)
- RLIM (ring finger protein, LIM domain interacting)
- UBE2H (ubiquitin conjugating enzyme E2 H)
- NOTCH2 (notch receptor 2)
- HNRNPU (heterogeneous nuclear ribonucleoprotein U)
- FER (FER tyrosine kinase)

Decreased expression (100):
- VIM (vimentin)
- IGFBP3 (insulin like growth factor binding protein 3)
- AKAP12 (A-kinase anchoring protein 12)
- TMSB10 (thymosin beta 10)
- GLIS3 (GLIS family zinc finger 3)
- HLA-B (major histocompatibility complex, class I, B)
- IQCJ-SCHIP1 (IQCJ-SCHIP1 readthrough)
- HMGA2 (high mobility group AT-hook 2)
- FTL (ferritin light chain)
- HSPA5 (heat shock protein family A (Hsp70) member 5)
- MARCKS (myristoylated alanine rich protein kinase C substrate)
- KCNMA1 (potassium calcium-activated channel subfamily M alpha 1)
- ZMYND8 (zinc finger MYND-type containing 8)
- IER3 (immediate early response 3)
- TPT1 (tumor protein, translationally-controlled 1)
- WSB1 (WD repeat and SOCS box containing 1)
- HLA-A (major histocompatibility complex, class I, A)
- HSP90B1 (heat shock protein 90 beta family member 1)
- RPS6 (ribosomal protein S6)
- GAPDH (glyceraldehyde-3-phosphate dehydrogenase)
- PTMA (prothymosin alpha)
- RPS8 (ribosomal protein S8)
- CDH13 (cadherin 13)
- TANC2 (tetratricopeptide repeat, ankyrin repeat and coiled-coil containing 2)
- PAPPA (pappalysin 1)
- BTG1 (BTG anti-proliferation factor 1)
- ARFGAP3 (ARF GTPase activating protein 3)
- EFNA5 (ephrin A5)
- ZCCHC7 (zinc finger CCHC-type containing 7)
- RPS12 (ribosomal protein S12)
- RPS23 (ribosomal protein S23)
- P4HA2 (prolyl 4-hydroxylase subunit alpha 2)
- AHNAK (AHNAK nucleoprotein)
- RAI14 (retinoic acid induced 14)
- CANX (calnexin)
- FRMPD4 (FERM and PDZ domain containing 4)
- SCD (stearoyl-CoA desaturase)
- VDAC1 (voltage dependent anion channel 1)
- RPL35A (ribosomal protein L35a)
- ZBTB38 (zinc finger and BTB domain containing 38)
- IFITM3 (interferon induced transmembrane protein 3)
- RPL19 (ribosomal protein L19)
- EIF1 (eukaryotic translation initiation factor 1)
- DIAPH2 (diaphanous related formin 2)
- PLIN2 (perilipin 2)
- RPLP2 (ribosomal protein lateral stalk subunit P2)
- INTS6 (integrator complex subunit 6)
- MT2A (metallothionein 2A)
- ADM (adrenomedullin)
- ARL6IP1 (ARL6 interacting reticulophagy regulator 1)
- NAP1L1 (nucleosome assembly protein 1 like 1)
- HERC4 (HECT and RLD domain containing E3 ubiquitin protein ligase 4)
- P4HB (prolyl 4-hydroxylase subunit beta)
- ENO2 (enolase 2)
- FBXO11 (F-box protein 11)
- HLA-E (major histocompatibility complex, class I, E)
- CLMP (CXADR like cell adhesion molecule)
- LOX (lysyl oxidase)
- FOXP1 (forkhead box P1)
- RPL37A (ribosomal protein L37a)
- SEMA3A (semaphorin 3A)
- RPLP1 (ribosomal protein lateral stalk subunit P1)
- ARID4B (AT-rich interaction domain 4B)
- SLC4A7 (solute carrier family 4 member 7)
- RPL36A (ribosomal protein L36a)
- NCKAP5 (NCK associated protein 5)
- TMEM263 (transmembrane protein 263)
- RPS14 (ribosomal protein S14)
- RPS24 (ribosomal protein S24)
- P4HA1 (prolyl 4-hydroxylase subunit alpha 1)
- STC1 (stanniocalcin 1)
- RPS19 (ribosomal protein S19)
- SPDYA (speedy/RINGO cell cycle regulator family member A)
- SOX5 (SRY-box transcription factor 5)
- KRT19 (keratin 19)
- LRRC7 (leucine rich repeat containing 7)
- PNRC1 (proline rich nuclear receptor coactivator 1)
- SLC38A1 (solute carrier family 38 member 1)
- SAMD3 (sterile alpha motif domain containing 3)
- ZBTB20 (zinc finger and BTB domain containing 20)
- PHF3 (PHD finger protein 3)
- RPL26 (ribosomal protein L26)
- RPL31 (ribosomal protein L31)
- ASTN2 (astrotactin 2)
- NFAT5 (nuclear factor of activated T cells 5)
- TUBB (tubulin beta class I)
- RPL37 (ribosomal protein L37)
- RPL7A (ribosomal protein L7a)
- PRKCA (protein kinase C alpha)
- RPL9 (ribosomal protein L9)
- RPL32 (ribosomal protein L32)
- NRN1 (neuritin 1)
- MACF1 (microtubule actin crosslinking factor 1)
- GNB1 (G protein subunit beta 1)
- RPL36 (ribosomal protein L36)
- NUFIP2 (nuclear FMR1 interacting protein 2)
- RAB7A (RAB7A, member RAS oncogene family)
- EGFR (epidermal growth factor receptor)
- PTPRK (protein tyrosine phosphatase receptor type K)
- SLC38A2 (solute carrier family 38 member 2)
